Organism: Homo sapiens
Source: Harmonizome dataset NIBR DRUG-seq U2OS MoA Box Gene Expression Profiles
Set type: drug perturbation
Association: gene-drug perturbation associations by differential expression of gene following drug perturbation
Measurement: gene expression by RNA-seq

Increased expression (2):
- RPL32 (ribosomal protein L32)
- SRP14 (signal recognition particle 14)

Gene list: CA-84-IJ41_10uM
Dose=10uM, 3,4-Dichlorophenylbiguanide, Cell Adhesion Inhibitors;5-HT3 Receptor agonist targeting HTR3B, HTR3C, HTR3D, HTR3E (Novartis, 151947)
Link: https://pubchem.ncbi.nlm.nih.gov/compound/151947
